Mediators Independently Detects Advanced GSE107104 1
Homo sapiens, Enrichr library RNAseq Automatic GEO Signatures Human

Study: GSE107104
Set type: genes differentially expressed between conditions of a GEO RNA-seq study

Up-regulated or higher (250):
SLC25A28, UPP1, DPY19L3, AC010980.2, POTEI, ROCK2, DPPA2P2, H1-6, CARD17P, KL, ITPKC, MYO10, PCSK9, DUSP3, PECR, CTD-3105H18.14, CCNA1, RSBN1, NHLH1, GALNT2, PLCL2, ADAM9, LRRN1, RP11-456P18.2, GPR84,
MUC1, CA3, KCNE5, COQ3, ZNF445, MLLT1, RP11-33B1.1, FAM89A, TOMM40L, CD177P1, PFKFB2, FFAR3, RABGEF1, LONRF3, ERLIN1, CTD-2165H16.3, ETS2, C1orf116, H4C4, COX15, GRAMD1A, B4GALT4, SEPTIN14, TCAIM, DDIAS,
NFKBIA, SLC39A8, JMJD6, ASB7, APBB2, RP11-752G15.4, SPATC1, PUS3, DAAM2, MPZ, SLCO4A1, SDHC, FAM20A, ABCC2, TMT1B, STX4, CMTM4, FNDC3A, IL27, ACSS3, RLIM, FKBP5, ALDH1A2, SGF29, ACSL4,
NDRG1, LYRM1, MLXIP, CTB-50E14.5, LRRC70, GCLM, PPM1N, PRKAR2A, PDE5A, MAST4, CYP19A1, RP11-668G10.2, RCHY1, IL1RAP, NCOA7, PDGFC, TPT1P6, CHMP4BP1, SLC38A2, RP11-166N6.3, IRAK3, CTD-2186M15.1, SAMTOR, TMTC1, BATF,
ATP6V1C1, IGF2BP3, INSL3, RP11-115L11.1, OTULINL, CARD6, SORT1, RBMS1P1, TMEM260, MALSU1, RP11-726G1.1, SH3BP5, HLFP1, WDR37, ALCAM, TNFRSF10D, RP11-215P8.1, DYTN, ICAM5, COPS4, LAYN, SCN9A, TAF9B, TIFA, AANAT,
TMEM92, SPACDR, NLRP7, SPATA20P1, ARMC12, PPM1M, NEK9, RP11-147I3.1, TRPS1, PLK3, OTUD1, ECHDC3, MKNK1, ACER3, PLSCR2, NCR1, TCAF2, CAMSAP3, RP11-925D8.3, CEMIP2, SEC24A, UPB1, ANKRD55, HSD3B7, DCAF4L1,
RP11-430K21.2, PTENP1, STARD13, CEACAM1, ISCA1P1, IDNK, ELMO2, SMPDL3A, HLTF, ITGB3, OGFOD1P1, EMILIN2, NECAB1, TMC4, KLF14, C3orf86P, IL18R1, ENTPD7, ITGA7, EVPL, PDSS1, PRUNE2, FAM110B, LILRB5, OMG,
FLVCR2, SPTSSA, CTC-232P5.4, IGLL1, RPA4, AC004381.6, AC013461.1, LAIR1, NTSR1, ZDHHC19, CFH, CCDC17, TPST2, SCN8A, ZC3H3, CCDC93, RPL7P24, HGF, MYOF, LDHAP4, TSHZ3, RAB20, PER1, AREG, MTND6P4,
POR, STOM, CTDP1, OLAH, RUNX1, MGAM2, ZDHHC20, HDAC4, CEL, HBE1, KIAA0930, PCOLCE2, SYCP2, CLEC5A, EXOSC4, FIG4, IL6ST, SLC2A14, ATP2C2, KLF9, UNC5A, TMOD3, ZNF443, RP11-468E2.1, OPLAH,
TNPO1, NR2E1, CSGALNACT2, TIPARP, RP11-548H18.2, ZNF438, RP11-605P22.1, FAM151B, HIP1, NMNAT2, IDI1, SLC1A3, TWF1, RBMS1, ERI1, EPPK1, DCUN1D3, ATP11B, SAMSN1, CARD14, ATP9A, PROSER1, SLC51A, CDC42EP3, PAG1

Down-regulated or lower (250):
AAR2, ADA2, ADH5, ADRB2, AGAP4, AHNAK, AIMP1, AKR1A1, ALG3, ALG5, ANKRD36C, APEX1, ARL4C, ATP2B1, ATXN10, BCL11A, BCL11B, BMF, BRD3, BRD9, BTBD6, BZW2, CALU, CAMK2D, CASS4,
CBLB, CCDC14, CCDC6, CCDC88C, CCDC91, CCDC92, CCL5, CCR5, CD180, CD3D, CD6, CD74, CD81, CD8B, CERKL, CHD1L, CHD6, CIRBP, CLEC2D, CLNS1A, CNNM3, COMMD1, CRTAP, CX3CR1, CYB561D2,
DCAF16, DCUN1D2, DDX21, DHX57, DIS3L, DNAAF9, DNAJA3, DNAJC19, DOCK10, DUSP6, DYRK2, ECHDC2, EIF2A, EIF2B5, EIF3A, EIF3B, EIF3E, EIF3H, EIF5B, EMD, EP400, ERP29, ESF1, EVL, EXOG,
EXOSC1, EXOSC10, EXOSC8, EXOSC9, FAM117B, FBRSL1, FCMR, FGD2, FGFBP2, FYN, G3BP1, GGA2, GIMAP7, GLCCI1, GPATCH2, GPHRB, GPR18, GSE1, H1-10, HAUS1, HLA-DMA, HLA-DMB, HLA-DPA1, HLA-DPB1, HLA-DQB1,
HLA-DRA, HLA-DRB1, HLA-DRB3, HMGN1, HMGXB3, HSD17B7P2, HSH2D, HVCN1, IDH2, IGHM, ILF3, ILKAP, IMP3, INO80, IPO9, IRF8, ITFG2, JADE2, KDM1A, KMT2A, LDHB, M6PR, MADD, MARCHF1, MCCC2,
MCOLN2, MCUB, MEF2C, MIEF1, MIS18BP1, MLEC, MLH3, MPEG1, MRE11, MRPS21, MRPS24, MRPS9, MS4A7, MTG1, MTMR11, MTR, MXD4, NAGLU, NARS1, NCBP2, NDUFB2, NDUFS3, NEU3, NFATC2IP, NFATC3,
NHERF1, NIFK, NIPAL3, NME2, NOP53, NOP56, NPM1, NRROS, NSMCE3, NTMT1, NUCKS1, NUP160, OARD1, ODF2, PCID2, PDCD7, PHF1, PHF14, PIEZO1, PLEKHO1, PLXNB2, POGLUT1, POLR3E, POU2F2, PPHLN1,
PRRC2B, PTCD3, PTMA, PTPN4, PUM3, PURA, QRSL1, RASSF4, RCC2, REV1, RFX5, RNASE6, RNASEH2B, RORA, RPL10, RPL10A, RPL22, RPL6, RPSA, RSL1D1, RUFY3, SFT2D3, SGSM2, SIGMAR1, SIVA1,
SKIC8, SLC25A36, SLC25A5, SLC66A3, SMIM19, SMIM7, SMURF2, SNRPA1, SNRPN, SNU13, SNX30, SNX5, SRP72, SRSF11, SRSF7, ST3GAL5, STAG3L2, SUGP2, SUMF2, SYNCRIP, SYNE2, TCERG1, TCF7, TENT4A, TGFBI,
TLR7, TMEM203, TMEM243, TMEM268, TMEM42, TOM1L2, TOMM70, TRAC, TRBC2, TRIB2, TTYH2, UBE2G2, UBE2I, UBE2Q2, UPF3A, UTRN, WDR77, ZBTB4, ZBTB40, ZFHX3, ZFP36L2, ZFYVE21, ZMYM3, ZNF652, ZNG1B
